# NRL DEFICIENCY MOUSE GSE4051 CREEDSID GENE 265

Organism: Mus musculus
Source: Enrichr library TF Perturbations Followed by Expression
Set type: genes differentially expressed after knockdown, knockout, mutation or overexpression of the named gene
Resource: http://www.ncbi.nlm.nih.gov/geo/

Up-regulated or higher (320):
Abcb4, Abcg1, Abhd3, Acbd6, Ackr4, Acsl3, Adcy2, Adrb1, Ahcyl2, Akap11, Aldh3a2, Amfr, Ampd2, Ank1, Apoe, Arr3, Arrdc3, Atp10d, Atp6v1a, B2m, Bach2, Bcat1, Bmp2k, Cacna1h, Cadm3,
Calm1, Calu, Camk2b, Casp7, Cbfb, Ccdc136, Ccdc43, Cckbr, Ccnl1, Cd83, Cep170b, Cep20, Cfap36, Cfdp1, Chgb, Chkb, Chrnb4, Ckb, CLCA3P, Clcn3, Clic4, Cltb, Cngb3, Cnst, Cog3,
Col4a5, Crot, Crybg3, Csrnp2, Cstf2t, Ctss, Cwc15, Cxxc5, Dct, Ddhd2, Dnajb2, Dnajb9, Dpy19l4, Dusp16, Dusp5, Eapp, Ece1, Egr1, Egr2, Eif1, Eif4a2, Elovl2, Elovl5, Eml4, En2,
Enoph1, Epha10, Ercc3, Erh, Erich6, Etfrf1, Eya1, Fabp7, Fam169a, Fam171b, Fbxl14, Fbxl5, Fem1c, Fgfbp3, Fkbp9, Fmn1, Fnip2, Fos, Fth1, Fubp3, Gabarap, Gabarapl1, Galnt13, Gar1, Gas2,
Gdpd3, Gem, Gja1, Glyr1, Gnat2, Gnb3, Gngt2, Gpat3, Gpr155, Grsf1, Gsdme, Guca1a, Guk1, GULOP, Gzmm, H2ac25, H2bc13, H2bc21, H2bc27, H2bc4, Harbi1, Higd2a, Hilpda, Hk2, Hnrnpa1,
Hnrnph3, Hopx, Hsd17b12, Hspa5, Hspb6, Idh3a, Ifrd1, Il18, Inafm2, Inhbb, Insm2, Isg20l2, Jam3, Kcne2, Kctd10, Kctd9, Kif13a, Klf10, Klhl4, Klhl42, Klhl5, Lbr, Lgalsl, Lig1, Lrif1,
Lrp12, Lrrc4, Mab21l1, Magoh, Gckr, Map6, Mb21d2, Med10, Megf9, Mettl9, Mex3b, Mier3, Mlxip, Morc3, Moxd1, Mppe1, Mtnr1a, Mtus1, Mylk, Myo1h, Myocd, Naca, Nap1l2, Ndufa9, Necap1,
Nedd4, Negr1, Nfkbia, Nhlrc2, Notch2, Nptx1, Nrcam, Ogt, Olfm1, Opn1sw, Ostm1, Otop3, Otud7a, Otx2, Pals2, Pank1, Paqr3, Pard6b, Parp12, Parp2, Pbx3, Pcdh15, Pcdha2, Pcp2, Pde6c,
Pde6h, Pde8a, Pdha1, Peg10, Phlpp1, Pigp, Plekhb2, Plpp5, Pnp, Pnpla3, Pole4, Polr2g, Prdm8, Prickle2, Prmt8, Psip1, Pter, Ptgds, Pwwp3b, Rab33b, Ranbp9, Rapgef2, Rasa2, Rasgef1b, Rb1,
Rer1, Rerg, Rhobtb1, Riiad1, Ripply3, Rmnd5a, Rnf115, Ro60, Rpl27, Rpl5, Rplp1, Rreb1, Rsl24d1, Rtkn2, Rtn4rl1, Sall3, Scg3, Sec23a, Selenop, Sgk1, Sirt1, Six6, Slbp, Slc17a7, Slc1a7,
Slc24a2, Slc30a5, Slc35f5, Slc35g1, Slc36a4, Slc49a4, Slc6a6, Slc71a2, Slc7a5, Smim13, Smim14, Smpdl3a, Smug1, Snhg4, Snrpd1, Socs3, Sos2, Spcs2, Spdyaos, Sphkap, Spryd7, Sptssa, Srp9, Srsf5, St3gal3,
Strip2, Stx12, Stx7, Sumf1, Sv2b, Svip, Swi5, Tafa3, Me1, Tet1, Tet2, Tfdp1, Thumpd1, Tle3, Tm9sf3, Tmbim6, Tmem158, Tmem245, Tmsb4x, Tob1, Tomm20, Tram1l1, Trappc10, Trhde, Trim13,
Ttr, Tuft1, Ube2q2, Ubl3, Uevld, Unc80, Usp2, Usp46, Vamp4, Vkorc1l1, Wdr31, Wdr82, Wscd2, Wwc1, Xist, Ythdc2, Ywhaz, Zbed6, Zdhhc14, Znhit6

Down-regulated or lower (166):
Abca13, Abtb3, Aco1, Adcy1, Amph, Ap2m1, Arg2, Arhgap44, Arl13b, Asrgl1, Atp6v1g2, B4galt1, Basp1, Bhlhe22, Bnip3, Cabp4, Cadm1, Cadps, Calml4, Cartpt, Cbln2, Ccdc126, Ccna2, Cd164, Cd200,
Cd24a, Cdc42ep4, Cdr2, Cfap210, Chdh, Chodl, Cnga1, Cngb1, Crabp1, Crygb, Ctxn1, Cyb5r1, Dach2, Dctn1, Dhcr7, Dhrs3, Dner, Dynlrb2, Dzank1, Rho, Ebpl, Eno4, Esrrb, Fhip1a, Gad1,
Glb1l2, Gldc, Glra2, Gnat1, Gnb1, Gng3, Gpc2, Gprasp1, Gpsm2, Gria2, Gria3, Grm7, Grtp1, Gulp1, Heatr5a, Homez, Hunk, Impdh2, Impg1, Iqsec3, Kcnb1, Kcnc2, Kcnj14, Kdm1b, Lamp5,
Lancl2, Nrl, Lekr1, Lhfpl6, Lrp4, Med20, Mettl3, Mgarp, Mlf1, Mmd, Mpp4, Myo7a, Nadk2, Nap1l5, Ndrg3, Ndrg4, Ndufs2, Nfasc, Nhlh2, Nme5, Nnat, Nr2e3, Nsg2, Nxnl1, Olfm3,
Pacsin2, Pax7, Pcp4, Pcsk2, Pde6b, Pdpn, Pla2g7, Pla2r1, Plekha2, Plekha6, Plpp2, Plppr4, Polg2, Ppargc1b, Ppp2r2b, Prkar2b, Prr14, Psd2, Pxdn, Qars1, Rabgef1, Ralyl, Ramp3, Rbpms2, Rdh12,
Reep6, Ret, Ric8b, Rilpl2, Rims1, Rmnd5b, Rom1, Rpgrip1, Rpl10a, Rraga, Samd11, Samd7, Shisa2, Shisa4, Slc24a1, Slc38a6, Slc6a1, Slco4a1, Snhg11, Spata1, Spock3, St6gal2, Stard7, Stx19, Suv39h2,
Synpr, Tdrd7, Tfap2a, Tfap2b, Tfap2c, Tjp2, Tmem198b, Tmem35a, Trib1, Tubb2a, Tubb2b, Tubb4a, Uchl1, Unc5c, Vstm2a, Zmiz2

Study: GSE4051
